Gene list: CPC004 A375 6H-proscillaridin a-10.0
Species: Homo sapiens
Database: Enrichr library LINCS L1000 Chem Pert
Set type: genes differentially expressed after treatment with a drug or compound
Resource: https://clue.io/

Up-regulated or higher (106):
- PRX (periaxin)
- AKR1A1 (aldo-keto reductase family 1 member A1)
- ASAP2 (ArfGAP with SH3 domain, ankyrin repeat and PH domain 2)
- H4C4 (H4 clustered histone 4)
- ZNF783 (zinc finger protein 783)
- NPR2 (natriuretic peptide receptor 2)
- LDAH (lipid droplet associated hydrolase)
- CH25H (cholesterol 25-hydroxylase)
- NPTN (neuroplastin)
- ZNHIT2 (zinc finger HIT-type containing 2)
- NPTX1 (neuronal pentraxin 1)
- RAC2 (Rac family small GTPase 2)
- CD7 (CD7 molecule)
- DNASE2 (deoxyribonuclease 2, lysosomal)
- ABCA6 (ATP binding cassette subfamily A member 6)
- POLE2 (DNA polymerase epsilon 2, accessory subunit)
- IL13RA1 (interleukin 13 receptor subunit alpha 1)
- DPT (dermatopontin)
- CGREF1 (cell growth regulator with EF-hand domain 1)
- NOTCH1 (notch receptor 1)
- IPO4 (importin 4)
- EED (embryonic ectoderm development)
- DPM2 (dolichyl-phosphate mannosyltransferase subunit 2, regulatory)
- BTN2A2 (butyrophilin subfamily 2 member A2)
- ABCA5 (ATP binding cassette subfamily A member 5)
- AP2S1 (adaptor related protein complex 2 subunit sigma 1)
- FDFT1 (farnesyl-diphosphate farnesyltransferase 1)
- CARMIL1 (capping protein regulator and myosin 1 linker 1)
- ATP2B3 (ATPase plasma membrane Ca2+ transporting 3)
- BAP1 (BRCA1 associated deubiquitinase 1)
- SIRT3 (sirtuin 3)
- OGFRL1 (opioid growth factor receptor like 1)
- HDAC6 (histone deacetylase 6)
- ABCA4 (ATP binding cassette subfamily A member 4)
- DTNB (dystrobrevin beta)
- DISC1 (DISC1 scaffold protein)
- AKIRIN2-AS1
- AIRIM (AFG2 interacting ribosome maturation factor)
- NR0B1 (nuclear receptor subfamily 0 group B member 1)
- NABP1 (nucleic acid binding protein 1)
- KCNK1 (potassium two pore domain channel subfamily K member 1)
- REG1CP (regenerating family member 1 gamma, pseudogene)
- CFLAR (CASP8 and FADD like apoptosis regulator)
- RPA1 (replication protein A1)
- BCL7A (BAF chromatin remodeling complex subunit BCL7A)
- PAGR1 (PAXIP1 associated glutamate rich protein 1)
- C11orf71 (chromosome 11 open reading frame 71)
- CD44 (CD44 molecule (IN blood group))
- KLHL26 (kelch like family member 26)
- NPR3 (natriuretic peptide receptor 3)
- ATXN2L (ataxin 2 like)
- NR0B2 (nuclear receptor subfamily 0 group B member 2)
- APOE (apolipoprotein E)
- NRF1 (nuclear respiratory factor 1)
- AURKA (aurora kinase A)
- ARHGAP28 (Rho GTPase activating protein 28)
- KCNF1 (potassium voltage-gated channel modifier subfamily F member 1)
- CHD8 (chromodomain helicase DNA binding protein 8)
- IL27RA (interleukin 27 receptor subunit alpha)
- QTGAL (queuosine-tRNA galactosyltransferase)
- RRN3 (RNA polymerase I transcription factor RRN3)
- AMDHD2 (amidohydrolase domain containing 2)
- CCL25 (C-C motif chemokine ligand 25)
- NUSAP1 (nucleolar and spindle associated protein 1)
- GM2A (ganglioside GM2 activator)
- SEC22B (SEC22 homolog B, vesicle trafficking protein)
- LOC220594
- CAPN10 (calpain 10)
- EPS8L2 (EPS8 signaling adaptor L2)
- SOX11 (SRY-box transcription factor 11)
- CFH (complement factor H)
- NPEPL1 (aminopeptidase like 1)
- COX7C (cytochrome c oxidase subunit 7C)
- ATP2A3 (ATPase sarcoplasmic/endoplasmic reticulum Ca2+ transporting 3)
- GAPDH (glyceraldehyde-3-phosphate dehydrogenase)
- F7 (coagulation factor VII)
- CCDC59 (coiled-coil domain containing 59)
- PRCP (prolylcarboxypeptidase)
- EPS8L1 (EPS8 signaling adaptor L1)
- TLCD3A (TLC domain containing 3A)
- AK2 (adenylate kinase 2)
- HEMK1 (HemK methyltransferase 1, mitochondrial release factors N(5)-glutamine)
- APOO (apolipoprotein O)
- REEP4 (receptor accessory protein 4)
- SMYD3 (SET and MYND domain containing 3)
- DTNA (dystrobrevin alpha)
- MLX (MAX dimerization protein MLX)
- CYTH1 (cytohesin 1)
- CGA (glycoprotein hormones, alpha polypeptide)
- HADH (hydroxyacyl-CoA dehydrogenase)
- HNF4G (hepatocyte nuclear factor 4 gamma)
- GPR137 (G protein-coupled receptor 137)
- BMP3 (bone morphogenetic protein 3)
- UBE2C (ubiquitin conjugating enzyme E2 C)
- PPP1CA (protein phosphatase 1 catalytic subunit alpha)
- BATF (basic leucine zipper ATF-like transcription factor)
- DHTKD1 (dehydrogenase E1 and transketolase domain containing 1)
- NOP14-AS1 (NOP14 antisense RNA 1)
- KIF5C (kinesin family member 5C)
- ARHGAP35 (Rho GTPase activating protein 35)
- HAVCR1 (hepatitis A virus cellular receptor 1)
- ATP2B1 (ATPase plasma membrane Ca2+ transporting 1)
- RREB1 (ras responsive element binding protein 1)
- HBB (hemoglobin subunit beta)
- BCLAF1 (BCL2 associated transcription factor 1)
- LAP3 (leucine aminopeptidase 3)

Down-regulated or lower (81):
- CAMK2B (calcium/calmodulin dependent protein kinase II beta)
- FN1 (fibronectin 1)
- CLEC2B (C-type lectin domain family 2 member B)
- ABCG1 (ATP binding cassette subfamily G member 1)
- CD81 (CD81 molecule)
- DHRS9 (dehydrogenase/reductase 9)
- EP300 (EP300 lysine acetyltransferase)
- AK2 (adenylate kinase 2)
- ANKRD12 (ankyrin repeat domain 12)
- ABCA2 (ATP binding cassette subfamily A member 2)
- TMEM109 (transmembrane protein 109)
- DMAC2L (distal membrane arm assembly component 2 like)
- MVB12B (multivesicular body subunit 12B)
- HSPH1 (heat shock protein family H (Hsp110) member 1)
- CENPC (centromere protein C)
- BNC2 (basonuclin zinc finger protein 2)
- LYRM1 (LYR motif containing 1)
- KAZALD1 (Kazal type serine peptidase inhibitor domain 1)
- AIF1 (allograft inflammatory factor 1)
- CLEC1B (C-type lectin domain family 1 member B)
- KDSR (3-ketodihydrosphingosine reductase)
- DYNC2LI1 (dynein cytoplasmic 2 light intermediate chain 1)
- GLRA3 (glycine receptor alpha 3)
- TAT (tyrosine aminotransferase)
- DCAF6 (DDB1 and CUL4 associated factor 6)
- ALDH9A1 (aldehyde dehydrogenase 9 family member A1)
- CASKIN2 (CASK interacting protein 2)
- IL6 (interleukin 6)
- CEP135 (centrosomal protein 135)
- NR2E3 (nuclear receptor subfamily 2 group E member 3)
- ARHGDIA (Rho GDP dissociation inhibitor alpha)
- CDK10 (cyclin dependent kinase 10)
- TBC1D31 (TBC1 domain family member 31)
- COX5A (cytochrome c oxidase subunit 5A)
- ZNF287 (zinc finger protein 287)
- GNB1 (G protein subunit beta 1)
- CANT1 (calcium activated nucleotidase 1)
- LIMK2 (LIM domain kinase 2)
- DUSP7 (dual specificity phosphatase 7)
- NXT1 (nuclear transport factor 2 like export factor 1)
- EIF5 (eukaryotic translation initiation factor 5)
- PARP1 (poly(ADP-ribose) polymerase 1)
- FCER2 (Fc epsilon receptor II)
- MELK (maternal embryonic leucine zipper kinase)
- ADCY9 (adenylate cyclase 9)
- ZNF586 (zinc finger protein 586)
- CRCT1 (cysteine rich C-terminal 1)
- LIG3 (DNA ligase 3)
- NPEPL1 (aminopeptidase like 1)
- PCM1 (pericentriolar material 1)
- ATXN7L1 (ataxin 7 like 1)
- CEACAM5 (CEA cell adhesion molecule 5)
- ACO2 (aconitase 2)
- NOC2L (NOC2 like nucleolar associated transcriptional repressor)
- LTA (lymphotoxin alpha)
- DALRD3 (DALR anticodon binding domain containing 3)
- CLN3 (CLN3 lysosomal/endosomal transmembrane protein, battenin)
- CD55 (CD55 molecule (Cromer blood group))
- STK17A (serine/threonine kinase 17a)
- RAB3GAP1 (RAB3 GTPase activating protein catalytic subunit 1)
- ABCC3 (ATP binding cassette subfamily C member 3)
- ARPC2 (actin related protein 2/3 complex subunit 2)
- CD247 (CD247 molecule)
- TMEM258 (transmembrane protein 258)
- BHLHE40 (basic helix-loop-helix family member e40)
- RPAP1 (RNA polymerase II associated protein 1)
- AFM (afamin)
- CTNNAL1 (catenin alpha like 1)
- B3GALT1 (beta-1,3-galactosyltransferase 1)
- ATP5MG (ATP synthase membrane subunit g)
- ASGR2 (asialoglycoprotein receptor 2)
- BLVRA (biliverdin reductase A)
- GNAI2 (G protein subunit alpha i2)
- BEX4 (brain expressed X-linked 4)
- HFE (homeostatic iron regulator)
- ALDOA (aldolase, fructose-bisphosphate A)
- AMBN (ameloblastin)
- EGFR (epidermal growth factor receptor)
- EML3 (EMAP like 3)
- BMP1 (bone morphogenetic protein 1)
- FOXG1 (forkhead box G1)
